Organism: Homo sapiens
Source: Harmonizome dataset Tahoe Therapeutics Tahoe 100M Perturbation Atlas
Set type: drug perturbation
Association: gene-drug perturbation associations by differential expression of gene following drug perturbation
Measurement: gene expression by RNA-seq

Increased expression (100):
- THSD4 (thrombospondin type 1 domain containing 4)
- EEF2 (eukaryotic translation elongation factor 2)
- RACK1 (receptor for activated C kinase 1)
- PABPC1 (poly(A) binding protein cytoplasmic 1)
- TBC1D8 (TBC1 domain family member 8)
- FLNB (filamin B)
- DSPP (dentin sialophosphoprotein)
- EZR (ezrin)
- MSI2 (musashi RNA binding protein 2)
- HNRNPA2B1 (heterogeneous nuclear ribonucleoprotein A2/B1)
- FAT1 (FAT atypical cadherin 1)
- MPRIP (myosin phosphatase Rho interacting protein)
- CEMIP (cell migration inducing hyaluronidase 1)
- PON2 (paraoxonase 2)
- HNRNPH1 (heterogeneous nuclear ribonucleoprotein H1)
- CTBP2 (C-terminal binding protein 2)
- GMDS (GDP-mannose 4,6-dehydratase)
- RPL3 (ribosomal protein L3)
- SORL1 (sortilin related receptor 1)
- HNRNPA1 (heterogeneous nuclear ribonucleoprotein A1)
- BACE2 (beta-secretase 2)
- JUN (Jun proto-oncogene, AP-1 transcription factor subunit)
- DDIT4 (DNA damage inducible transcript 4)
- PITPNC1 (phosphatidylinositol transfer protein cytoplasmic 1)
- NCOR2 (nuclear receptor corepressor 2)
- HSPA8 (heat shock protein family A (Hsp70) member 8)
- DNM2 (dynamin 2)
- HNRNPU (heterogeneous nuclear ribonucleoprotein U)
- HDLBP (high density lipoprotein binding protein)
- HSPD1 (heat shock protein family D (Hsp60) member 1)
- AHNAK (AHNAK nucleoprotein)
- RIMKLB (ribosomal modification protein rimK like family member B)
- PELI1 (pellino E3 ubiquitin protein ligase 1)
- YBX1 (Y-box binding protein 1)
- ESYT2 (extended synaptotagmin 2)
- KRT18 (keratin 18)
- PPP1R15A (protein phosphatase 1 regulatory subunit 15A)
- SRRM2 (serine/arginine repetitive matrix 2)
- CEACAM5 (CEA cell adhesion molecule 5)
- NAB1 (NGFI-A binding protein 1)
- MYH14 (myosin heavy chain 14)
- LHFPL2 (LHFPL tetraspan subfamily member 2)
- DNAJC5 (DnaJ heat shock protein family (Hsp40) member C5)
- FRMD3 (FERM domain containing 3)
- LPP (LIM domain containing preferred translocation partner in lipoma)
- FMNL2 (formin like 2)
- EIF4B (eukaryotic translation initiation factor 4B)
- EPHA2 (EPH receptor A2)
- TIPARP (TCDD inducible poly(ADP-ribose) polymerase)
- IFRD1 (interferon related developmental regulator 1)
- DDX5 (DEAD-box helicase 5)
- EMP1 (epithelial membrane protein 1)
- PLEC (plectin)
- SLCO1B3-SLCO1B7 (SLCO1B3-SLCO1B7 readthrough)
- HSP90AB1 (heat shock protein 90 alpha family class B member 1)
- SKP1 (S-phase kinase associated protein 1)
- ITGA6 (integrin subunit alpha 6)
- HNRNPC (heterogeneous nuclear ribonucleoprotein C)
- NPSR1 (neuropeptide S receptor 1)
- PYGB (glycogen phosphorylase B)
- ATP1A4 (ATPase Na+/K+ transporting subunit alpha 4)
- SF3B1 (splicing factor 3b subunit 1)
- TOP1 (DNA topoisomerase I)
- AHNAK2 (AHNAK nucleoprotein 2)
- EIF3A (eukaryotic translation initiation factor 3 subunit A)
- PPP3CA (protein phosphatase 3 catalytic subunit alpha)
- PER1 (period circadian regulator 1)
- SLC16A1 (solute carrier family 16 member 1)
- ANXA11 (annexin A11)
- LGR5 (leucine rich repeat containing G protein-coupled receptor 5)
- SFPQ (splicing factor proline and glutamine rich)
- MYH9 (myosin heavy chain 9)
- SYNCRIP (synaptotagmin binding cytoplasmic RNA interacting protein)
- MACF1 (microtubule actin crosslinking factor 1)
- RPS4Y1 (ribosomal protein S4 Y-linked 1)
- TPI1 (triosephosphate isomerase 1)
- F3 (coagulation factor III, tissue factor)
- ENO1 (enolase 1)
- CTNNA1 (catenin alpha 1)
- ABLIM2 (actin binding LIM protein family member 2)
- FLNA (filamin A)
- RPS4X (ribosomal protein S4 X-linked)
- MARCHF3 (membrane associated ring-CH-type finger 3)
- COBL (cordon-bleu WH2 repeat protein)
- LARP1 (La ribonucleoprotein 1, translational regulator)
- HS6ST2 (heparan sulfate 6-O-sulfotransferase 2)
- SPIDR (scaffold protein involved in DNA repair)
- SSBP3 (single stranded DNA binding protein 3)
- ARIH1 (ariadne RBR E3 ubiquitin protein ligase 1)
- DENND1A (DENN domain containing 1A)
- IQGAP2 (IQ motif containing GTPase activating protein 2)
- FOS (Fos proto-oncogene, AP-1 transcription factor subunit)
- SERPINB5 (serpin family B member 5)
- CUX1 (cut like homeobox 1)
- TPM3 (tropomyosin 3)
- LIN54 (lin-54 DREAM MuvB core complex component)
- DGKH (diacylglycerol kinase eta)
- KIRREL1 (kirre like nephrin family adhesion molecule 1)
- CD9 (CD9 molecule)
- SEPTIN9 (septin 9)

Decreased expression (100):
GAPDH, RPS6, RPLP1, HSP90B1, ITGA2, RPS2, MDM2, RPS23, PTPRR, RPS19, RPLP2, GOLGA4, RPS12, PTMA, PDE4D, RPS8, RPS13, RPLP0, TXNRD1, ITPRID2, RPL12, RPL26, RPS29, EXT1, TPT1,
RNF145, RPS16, NPM1, RPS25, KCNK1, RPS27A, MUC13, RPL9, RPL37A, PRSS3, WWC1, RPL28, RPL34, RPL21, RPS17, RPS21, RPS24, PLEKHG1, MYO1E, SLC12A2, RPL11, FOXO1, VCL, SERPINB1, ARHGAP29,
RPL17-C18orf32, ATXN1, RPS5, RPL38, PKP2, RPL19, PPFIBP1, RPL32, ASPH, JMJD1C, TAX1BP1, STAT1, RAP1B, RPL31, TMSB10, CXADR, TNFRSF21, TRIM2, PTBP3, PRAG1, ATP2B1, NKTR, HLA-B, RPS15, RPL37,
TSPAN8, RPS20, NAMPT, RPS27, RIGI, SETD5, EIF1, RPS11, NAP1L1, AKAP9, PDIA3, AP3B1, COG5, RPS3, TMEM45B, FRMD5, TMEM165, GDF15, FHL2, LIMA1, RPL5, TNFRSF10B, RPS14, MLLT3, EREG

Gene set: Citalopram (hydrobromide)_LoVo
Citalopram (hydrobromide) perturbation in LoVo cell line (Tahoe Therapeutics)
